Organism: Homo sapiens
Source: Harmonizome dataset LINCS L1000 CMAP CRISPR Knockout Consensus Signatures
Set type: gene perturbation
Association: gene-gene associations by differential expression of gene A following perturbation of gene B
Measurement: gene expression by L1000 assay

Increased expression (249):
EIF5A, MT1E, NRN1, PI3, DNAJA3, KRT5, RNF167, AK4, MT1G, STOM, MT1X, EIF1AY, MT1HL1, AQP1, MT1H, FXYD3, LSM5, TNFSF10, NIBAN1, SPRR3, IKBKE, SFRP1, GBP1, KRT13, KRT6A,
SLC16A1, GIMAP4, NAB1, S100A8, MT2A, ADM, CXCL12, IL1RN, CASP2, DSG3, MT1F, A2M, AKAP12, ABLIM1, KDM5D, CSRP2, S100A9, SPRR1B, KRT6B, SELL, NTRK2, ANXA1, SPARC, IFI16, C1orf54,
GRB7, CNTN1, GPM6B, GGH, DAXX, CFI, KRT15, CSTA, KRT14, GYPC, CD59, GIMAP6, TFPI, ARHGEF6, FABP4, LAPTM5, GJA1, IFI27, DEFB1, LAMP3, MAFB, KLK10, VSNL1, GIMAP5, S100A7,
FABP5, MARCKS, FABP7, CD53, BBOX1, MAGEA3, PLPBP, IGFBP2, CRABP1, ERAP2, NETO2, FGFBP1, RCN2, PDE4B, SLPI, SAT1, MRPL40, GNAS, PHLDA1, IFI6, FCGBP, AQP3, ENTPD1, PDE8B, NDRG2,
NGRN, SPRR2B, HILPDA, ACKR3, PADI2, ISG20, SSR3, C1QA, TLE4, MMP9, SPRR1A, SERPINA1, PCYOX1L, XPO7, NDUFB5, MRPS16, SLC4A1, TACSTD2, KCNJ16, LYVE1, KRT17, C1QB, CST7, NFAT5, BCL2A1,
MME, SLC2A5, ALCAM, CDH3, C1orf115, IL32, KCNJ2, ATRAID, HOPX, S100A2, SNCA, GABRP, NMRK1, HSPA2, EIF2S3, EDEM3, TRMT2B, PTPRZ1, DRC9, CA2, CXCL10, IL2RG, SORBS1, COX7B, MMP12,
GATM, ETHE1, SPARCL1, TSPAN7, CXCL13, TAL1, RARRES1, RIPOR2, ACTB, MRPS33, SERPINB5, PRKCH, TMEM140, GPR171, MAB21L2, CSRP3, ATP12A, FABP1, C1S, COG7, IFIT3, UQCR11, PIGP, MXI1, PTGER4,
CANX, RHCG, PTHLH, FCGR3B, EIF4B, IFIT5, MMP8, CHPT1, GRIA2, CLDN7, CXCL14, GAP43, LMO2, CDH2, LCP2, UQCRC2, FKBP5, RPL36, VSIG4, IMPDH2, ADAM19, RGS4, PLTP, OASL, SLC6A8,
TRIM29, MAT2B, TERF2, CRELD2, ERP44, TOX, AKR1B10, CYFIP1, ZNF652, DNAJB9, CLCN3, HEY1, EIF2S1, CX3CL1, HERC5, CELSR2, ATP5PD, NDUFA7, OAS2, ADH1C, CEPT1, NES, NFIB, IFITM1, RAD23B,
STK10, COX5B, HPGD, MPHOSPH8, TNFSF4, NPRL2, ERGIC3, RPS26, CD69, FMO4, CHI3L2, SLC15A2, PTPRO, BLM, KHDRBS3, ITPKB, MBD2, ZNF24, S100B, CIAO3, IFIT2, BBX, SPTBN1, FHL1

Decreased expression (249):
SMC1A, AGR2, MAP7, NVL, CNPY3, DEGS1, CRISPLD2, SKIC2, ELN, MLPH, PLAAT3, QPCT, DHRS2, COL16A1, KRT7, NBPF10, CTSZ, AMIGO2, LGR4, CLGN, COMP, HOXC6, PON3, NXN, INHBA,
SEPTIN10, ERBB3, TTC39A, YBX3, PAEP, ZDHHC11, SLC7A11, LPCAT1, CRIP1, CALCA, BRD4, ADGRG2, SLC12A7, KDM6A, SCGB2A1, HOXB6, CYP1B1, DPP4, CHAC1, ABCC3, MMP2, GAS6, NPTX2, SPAG1, OSR2,
AMDHD2, SC5D, MYRF, NEFH, KRT19, RAPSN, LRRC15, NR4A2, UCP2, CD1E, C3orf52, CHKA, SFRP4, IRS1, NINJ2, LAMP5, PBX3, CDH11, STK26, TMPRSS4, SLIT2, PERP, FTH1, TFF1, DAPK1,
SPRED2, RCAN2, NFATC3, MYO10, AKR1C2, GNA11, SLC38A1, CPT1A, MAGEB2, REEP1, INPP5A, TPPP3, TMC5, GSE1, IPO13, ANKRD11, COL4A3, RAB40B, RBM47, SLC14A1, DHDDS, POSTN, GAS2, EIF1AX, PTP4A2,
RAMP1, GRB14, TSPAN8, TENT4A, AKAP8, DDX3X, EXPH5, TPSAB1, CTBP2, ANXA4, SLC20A1, MYO6, STK25, EIF3B, MGLL, AURKB, DDX39A, KLC1, DPYSL2, MICALL2, TGFBI, ATP2A3, HOXB2, INPPL1, CDA,
PTPN13, ATG4B, DYNLL1, CD9, PKP2, SOAT1, NDNF, CTH, IL1R1, FGFR1, NOTCH2NLA, AKAP8L, DDAH1, CPB1, MAPK8IP3, AKR1C1, NADK, EML3, DHCR24, DSP, CIT, ELOVL4, SEPTIN2, REC8, NINL,
CCDC68, LDOC1, NOTCH2, PCNX4, PAPSS2, PKN1, PYGL, SIX1, GRSF1, DYNC2H1, ZSCAN18, P3H2, ALDH2, HNRNPDL, SLC25A6, ZNF331, AHR, STEAP3, DEPTOR, PDGFRA, C4BPB, CHKB, MED14, HAS2, BHLHE41,
H2BC12, MNS1, TMC6, HOMER2, KCTD5, SPRY4, SPATA20, OPLAH, H2AZ2, APLP2, NCOR2, G0S2, PLCXD1, ULK1, PFKM, AKT1, PLEC, MEST, ZBTB18, PGGHG, ACADVL, HLA-DPA1, RBCK1, CREB1, PMM2,
SIM2, COL6A2, MXD4, SLC19A2, SNRNP70, TES, TOX3, NIT1, LGALS8, DKFZP586I1420, SLC23A2, GULP1, SPON2, HOXC10, RTN4, AP5Z1, FBXO2, ISYNA1, HLA-DQB2, PLXND1, AEBP1, TARDBP, TBCD, CRLF1, AGAP1,
CST1, SLC4A2, PIEZO1, PXN, UBA1, NAXD, PTPN3, CD1B, ZBED1, KLF6, IVD, TACC2, MAEA, CYP24A1, TYMP, DOCK1, CALML5, OBSL1, SST, MXRA5, HMGN3, MBL2, ST18, ACAD8

Gene set: ACACA
acetyl-CoA carboxylase alpha. Acetyl-CoA carboxylase (ACC) is a complex multifunctional enzyme system. ACC is a biotin-containing enzyme which catalyzes the carboxylation of acetyl-CoA to malonyl-CoA, the rate-limiting step in fatty acid synthesis. There are two ACC forms, alpha and beta, encoded by two different genes. ACC-alpha is highly enriched in lipogenic tissues. The enzyme is under long term control at the transcriptional and translational levels and under short term regulation by the phosphorylation/dephosphorylation of targeted serine residues and by allosteric transformation by citrate or palmitoyl-CoA. Multiple alternatively spliced transcript variants divergent in the 5' sequence and encoding distinct isoforms have been found for this gene. [provided by RefSeq, Jul 2008] (NCBI Entrez Gene Database, 31)
Link: https://ncbi.nlm.nih.gov/gene/31
